Silenced gene: ANKS3
Species: Homo sapiens
Database: CM4AI KOLF21J CRISPRi Gene Perturbation Atlas, Harmonizome

Up-regulated genes (211):
ABCD2, ABLIM1, ACE, ACER1, ADAM7, ADGB, AGTR1, AMELX, ANKRD16, ANKRD30B, APOL6, ATOH1, ATP13A5, ATP6V0D2, AWAT2, BARX2, BFSP2, BOLL, C3orf80, CALHM1, CBLN3, CCDC85B, CCL17, CCL27, CCNI2,
CD80, CDKN2B, CDKN2C, CENPB, CFHR5, CHRFAM7A, CHRNA1, CHRNA6, CIITA, CIMIP4, CIMIP7, CLEC4G, CLXN, CNGB1, COIL, COPZ2, CRYAA, CSF1, CTRB1, CTSF, CXCL16, CYP26B1, CYP4A22, CYP4F12, DMP1,
DMRT1, DMRT2, DNAJC22, ELAVL4, EPB42, EPS8L3, EXOC1L, FABP5, FAM240B, FAM50A, FOXC1, FPR2, FRG2C, FYCO1, FYRD1, G3BP2, GABRA6, GALNT15, GAP43, GC, GCAT, GHRH, GJA3, GNG14, GOLGA8K,
GPATCH1, GPATCH11, GPC1, GPD1, GPR137B, GPR35, GSTA3, GSTM1, GYPC, H2BC14, HES5, HHIPL2, HIGD1C, HKDC1, HSPA8, HTR2A, HTR4, ICAM2, INSL4, ISLR2, KCNIP2, KCNS1, KLK3, LAIR1, LAPTM5,
LBX2, LGI1, LIMS3, LIX1, LRIT3, METTL5, MLN, MS4A15, MSLN, MT3, MYADML2, MYEOV, MYH13, MYL10, NEUROD2, NFE2L3, NLRP10, NUDCD3, NUTM2B, OR11G2, OR13H1, OR2AJ1, OR2T8, OR51B5, OR51D1,
OR52N2, OR5B2, OR8D4, OTC, OTUB2, PADI1, PAX9, PBDC1, PCDH8, PI16, PITPNM1, PIWIL1, PLA1A, PLCH2, PLCL1, PLGLB2, POR, PRR20G, PSCA, PTGFRN, RB1, RERGL, RIIAD1, RPS15, RRAD,
RTF2, SAMD9, SAR1B, SFXN2, SHMT2, SIGLEC11, SIRT7, SKOR2, SLAMF1, SLC11A1, SLC17A8, SLC25A21, SLC32A1, SLC41A2, SLC6A7, SLC7A13, SLFN14, SNTN, SNUPN, SOWAHB, SP9, SPEGNB, SPHKAP, SPRR2A, SRGN,
SRRM2, SSTR1, ST8SIA3, STARD6, STK17B, SUPT6H, TBC1D8, TDRD9, TEKTL1, TERB1, THSD8, THTPA, TIMD4, TLR6, TMEM275, TMPO, TNR, TOPBP1, TOR2A, TRIM77, TSLP, TTC24, TUBA3D, USF1, USP53,
VAX2, VWA7, WNT11, XRCC1, ZAR1, ZAR1L, ZG16B, ZNF181, ZNF189, ZNF510, ZNF622
